Gene list: CRCGN017_MCF10A.WT.HP_24H:P03
Species: Homo sapiens
Database: Harmonizome dataset Carcinogenome Chemical Perturbation Carcinogenicity Signatures
Description: 2-naphthylamine 11.41 um perturbation at 24 h in MCF10A.WT.HP (Carcinogenome)
Set type: small molecule perturbation
Association: gene-small molecule perturbation associations by differential expression of gene following small molecule perturbation
Measurement: gene expression by L1000 assay

Increased expression (1000):
MAMLD1, E2F2, SPAG4, RALA, WIF1, TBPL1, S100A5, CRB1, ACAA1, TIAM1, PRR7, SRC, HTR1E, CORT, CTXND1, H2BC15, CAPN9, FUT6, ZNF506, TBXA2R, DRD1, WNT2, APOBEC1, EMC10, OLIG2,
GALR1, MMP26, SLITRK2, COL11A1, SHC3, GJA5, PLS1, SLC18A1, DPP6, PREX2, ZNF124, BMP15, WDR7, A1CF, GPR17, OR1A1, CABP5, LRP6, MGAM2, AMELY, ATOH1, FSHR, ZNF507, TBCEL, STK10,
FAABTP, FGF20, HTR1B, TAS2R4, AMBN, KCNAB1, TRPV5, SLC2A4, CDH10, SLC17A3, COQ8B, ABCC9, PZP, INHBC, MAB21L4, ONECUT2, GEMIN7, ARMCX5-GPRASP2, ADTRP, LATS1, IHH, CA10, GRIA4, BRINP3, SNTG1,
PLA2G3, SLC9A2, MTSS2, GP6, KRT12, OR2W1, SLC17A1, PACS1, TCEANC2, LOC102724652, VN1R1, SLC1A6, PPIL6, GFRA4, ADAM21, IL1RAPL2, FRMPD4, IL21, ACSM2A, CDH20, TAS2R1, RPE65, SLC22A11, ZNF235, GNA15,
PDE1C, OCM2, GRIN2B, TRHR, MYO3A, GRM5, OR3A3, BEST2, HRH2, ITGA8, OR2B2, TEX13A, PHAF1, GHSR, NCAN, HTR3B, CPNE2, IFNW1, SPAM1, IMPG2, GDF11, ENDOU, AIPL1, OR3A2, CYP3A5,
OTOR, PDE6B, GML, KCNA10, TMLHE, BRS3, RFX4, ENTREP2, KLRC4, CTAGE1, GUCY1A2, CRYBA4, PRAMEF26, CBLIF, BMP10, SLC13A1, SLC22A2, ECEL1, FLT4, DLX6, ADH6, UPK2, SLC10A2, ZNF362, POU3F4,
CHRM5, TAS2R13, EPHA7, TTC22, OR12D2, GPR132, GPR75, NTN1, MC5R, APOBR, OR2S2, CCL16, SNAI1, PDZRN4, MC2R, RYR3, SPACA1, GPR6, ZNF343, USH1C, ZNF585B, ROBO1, PPARA, RAB40A, SORCS3,
TPH1, GRIK4, CYLC1, LYN, ASB4, OPCML, IL20RA, CBFA2T3, DAO, OR1A2, ELAC1, TREH, ANO3, TBX10, THRB, ERCC4, KRT38, VAX2, CCDC25, CACNB4, NPVF, CCDC57, GABRA3, NOX3, ARHGAP6,
CAB39L, NDUFAF5, ZNF132, ZNF221, PGM5, GJA9, TM4SF5, CATSPERG, PCDHGC3, PTGIS, LMCD1, COL4A4, CAPN5, CRYGA, PACC1, PRDM5, CNNM1, TRPM8, SPIB, GPR19, CYP4A11, SPMAP2, CCL15, TAS2R7, CETN1,
ZNF613, MADCAM1, INHA, PCDHB8, NSUN7, GP5, GOLGA6B, TAAR5, FN3K, SLC2A2, SOX14, CASS4, SPATA31A3, SLC9A3, DCAF13, PDE6A, CD200R1, RASL10A, TDRD1, COLEC10, STARD8, OR2B6, KCNIP1, PLSCR2, RLBP1,
KCNK10, NMBR, ALOX12, RYR2, PCDHA9, DGKI, QPCTL, POU6F2, KLK15, BMP4, SPRYD7, GYPE, FRRS1L, DNAH2, KCNQ2, UPB1, FLRT1, AKAP5, EFNA2, C5, KCNK2, RFPL2, KIF24, COL19A1, TULP1,
ASIC1, LMX1B, PRDM9, TNR, RNF17, LMOD1, NHERF2, EMX1, GRPR, LAMB4, ZNF324B, KMT2D, SLC5A2, GNRHR, ADRA1A, PAGE4, TSSK1B, BTNL2, IL4, LINC02854, HPSE2, SERPIND1, MAGIX, PMFBP1, HS3ST3B1,
ZIM2, OR2H1, GRTP1, GLRA1, SPIN2B, GPR85, PLA2G2F, OR5I1, KIR3DL3, OR1E1, MASP1, GRIK3, GRIA1, NPY4R2, MSI1, CCT8L2, TM4SF4, NRXN2, GTF2IRD2B, SLC22A13, CRYGB, OPRM1, CEP41, OR2H2, OR1G1,
GRM6, GZMB, WNT8B, SLC25A30, DHRS2, BCO1, TSPAN2, CACNA1E, OR10J1, LRIT1, PDE12, NYX, PDE11A, KCND2, ADCY10, GPRASP1, IL22, GYS2, OVOL3, RHD, LOC102725023, RGSL1, TRIM49B, SRY, GRIA3,
CD28, LGALS13, TAS2R8, MMP25, CCR8, IL2, RIT2, PLPPR1, SH2D3A, ITIH2, CAMK4, DUSP21, RGL4, ETV3, TSPO2, MYO15A, GNRH1, CLEC4E, BMP3, IAPP, HAO1, CFAP43, UPK1A, GABRG3, NLGN3,
HCRTR1, ADH1A, SLC34A1, CYP3A43, TRIM46, TAS2R9, PAMR1, KIF26B, HTR1D, TERT, TFDP3, SPINT4, KRTAP5-3, ANKS1B, HPCA, PARD6B, EIF4E2, PAH, B3GALT5, SCRG1, TCP10L, GPR32, ADAM29, TBX1, KRT20,
ST7L, FAM13C, SPINK4, KLHL11, SH3TC2, CDHR5, GUCY2F, RCVRN, GPR50, IFNA5, FAM90A1, POLH, PSG5, MIMS2, FOXE3, PSG2, SLC14A2, SPICE1, CCL7, HOXB8, APOA1, OR3A1, IFT22, ADCYAP1R1, RAVER2,
PPP1R2C, MLNR, ATP2B3, PLN, RHAG, IFNA16, TNFRSF11B, POPDC2, GFM1, RAB43, TEX15, MMP16, B3GALT1, EYA3, RXFP3, PRKN, ZNF223, GCNT4, PCDHGA8, DDO, SOX21, OPN1SW, NOTCH4, ANP32D, DGKQ,
GBA3, ATP8B3, PCDHA3, SPATA31C1, FRAS1, HYDIN, RNLS, P2RX3, MKRN3, SLC6A12, NCR1, BARX2, MTNR1A, PYHIN1, CRHR2, DGKB, DIPK2B, TMEM223, GJB4, ALDH1L1, OR2J3, HOXD12, ZNF701, DRP2, ONECUT1,
MYO1A, KCNJ4, ZIC4, IL25, PYY, AMOT, ZNF460, HEYL, SIX6, SERPINI2, LNPEP, HPGDS, TAS2R3, PURG, TRIM49D2, CHRNA2, CA5B, CACNA1C, GNPTAB, SLCO2A1, TMOD2, RIMS1, PCDHGA10, KCNQ3, CCDC30,
RASA4B, IL10RB, ELOA2, KNL1, WNT2B, LGALS12, NANOS1, ADAMTS6, CLUL1, NRG2, BMP5, GCM1, PLA2G1B, RBPJL, HBZ, B3GALT2, USP2, OR10H2, ADAMTS20, ASGR2, GPR135, NR2E3, PAFAH2, ADAMTS8, RPGRIP1L,
LHX3, WRNIP1, PRKCE, SPTA1, PNLIPRP1, SLC17A2, KCNA1, GPR15, ANTKMT, ATG16L1, TRPC7, BTBD7, CPLX2, ZNF254, CD1B, SULT1B1, PIWIL1, CHST5, EPHB1, RIPPLY3, FHL5, ZNF550, ITIH1, MGAT4C, KANSL1L,
KCNMB1, CDH9, PDHA2, CSDC2, CRYBB1, DYNC2LI1, ABCD2, CD96, SLC6A5, CCKAR, GRM7, FAM135A, H2BC17, ASIC4, MUC2, SUSD4, KSR1, ZNF493, MAGEB3, KLK2, ZNF287, NPAP1, LRRTM4, BPY2B, EMX2,
SRD5A2, PCDHA2, ZNF175, TUBA8, DLGAP2, EFR3B, PF4V1, ANKRD40CL, FAM246A, TESPA1, H2BC6, PHF13, OR7E24, TBX4, BICDL1, H2BC11, PSORS1C1, DRD5, LRRTM2, CASR, BMP8B, CHRNA10, OR2J2, CYSLTR2, RAP1GAP,
H2AJ, OMG, GPR21, ARMCX4, SPATA17, CD226, GPER1, MC4R, HEPH, PCK1, PID1, TACR3, TNP2, MT1M, KCNJ1, OR7C1, IFT74, SLC68A1, LOC124903372, LUZP2, TIGD6, FOXL1, SLC8A2, CCDC198, AMELX,
GDF7, CYLC2, IL17F, EFCC1, CYTIP, OR2F1, GEMIN8, RFX3, CIBAR1, LRCH1, LBX1, CYP46A1, SLC5A7, ZNF155, FAM124B, POU3F3, ZNF480, MRLN, RFPL3, USP29, PRKG2, RGS9BP, PITPNM3, FOXD3, DRD3,
BAIAP3, GIPR, ARC, TAS2R10, CDY1, PPIAL4H, KCNAB3, MED31, GRID2, ABI3BP, TEX13B, KCNE2, NECTIN1, DNAJC22, APOL5, PSG4, PDE5A, SIX3, ZXDB, HTR5A, FRMD1, EPHX2, EDA2R, INSL5, PIGB,
GPR12, THSD4, OR2C1, PRRG3, TBX19, KIR2DL4, SLC4A3, FGF16, GC, ANGPT4, OR1D2, H4C7, DBF4B, CYP3A4, SIGLEC6, PLA2G7, OR7C2, PRKACG, TAAR2, ZP2, BHMT, FGF23, DISC1, WFDC1, MTMR7,
TDRKH, KL, SERPINA6, EPB41L5, SLCO1A2, ZFP2, A4GNT, SHOX, ZNF660-ZNF197, LINC02210-CRHR1, F5, CELA2B, ZNF280B, COL9A1, IFIH1, ACKR2, ACVR2B, EPN2, ADORA1, SUSD5, KCNJ9, KCNA4, MSH4, RAPGEF3, CNKSR2,
ARID5B, PTPRJ, SLC28A2, GPA33, PSG6, ZNF135, ADAM18, HPCAL4, ITIH3, NTF3, PAX4, TMC7, TSBP1, ATXN3L, CLDN14, THPO, FPGT-TNNI3K, SGCA, IFNA1, H2AP, MROH7, MYH15, TRIM10, POM121L2, ARHGEF9,
GABRP, UGDH, SLC5A12, ARHGEF38, APOC3, CTSE, PARPBP, ZNF391, KRTAP2-3, AP4E1, LRRC19, RSPH14, SYNGR4, HTR6, SEMA6B, NSD3, KCNJ10, LONRF3, MAGEB4, PBOV1, SYNPO2, NPRL2, XCR1, HGD, KIR3DL1,
FGF22, OR10H3, PRAMEF13, PSG9, RGS11, OTC, PCDHB1, PTCD2, HTR2C, PDYN, TULP2, METTL2A, TSKS, NKX6-1, VHL, EPS8L3, VIPR2, KCNH6, BTG4, BBOX1, RRH, PROZ, PLPBP, PRH1-TAS2R14, PRKG1,
CNGB3, TMEM35A, VPS50, MAGEC3, MEP1B, USP27X, GNAT3, GPR3, ZNF440, HNF1B, TMEM156, SIRT4, SCN2A, TSHB, PRLR, GNGT1, STON1-GTF2A1L, ULBP1, SLC8A1, LZTS3, PKD2L2, PAX8, PPP1R12B, AVPR1A, CYP39A1,
GLRA3, CYSLTR1, C8G, FGF7, SEMA5A, MSTN, C5AR2, TMEM158, UFD1, STRN, MYO16, LIPC, IKBKE, MASP2, IFT54, PKLR, STAP1, CDKL2, CNTNAP3B, KCNIP2, ABCG5, GABRD, IL10, NPC1L1, IL26,
TEF, OMP, APOC2, SUGCT, MYLK3, PLA2R1, H2BC3, LOC124906741, CYP17A1, AGBL3, CDADC1, ZNF280A, HES2, IL9R, SCN10A, CHIT1, CSPG4, OR7A5, OR7A17, ALLC, PON1, PRND, CDHR2, PCOLCE2, DSCAM,
HID1, LOC102723996, SLC12A1, LOC128966586, ZNF80, ZNF415, ZNF81, COL4A3, S1PR2, KLF8, SPIN2A, HIP1, DIS3, ZNF492, FOXH1, RFPL1, PROX1, TSSK2, KCNJ14, KIR2DL5A, ADRA1B, ANKRD34C, THBS1, GNG13, PRDM11,
NGF, ADAMTS9, SLC27A6, EMILIN2, ZBTB33, SLC6A16, CCDC144A, NOL10, APOH, RASL12, SEMA3D, USH2A, GJA3, TRPC4, APOM, KEL, KRTAP9-9, SCNN1D, OTUD7B, PSG3, TRPC6, ZNF814, ADAM30, LFNG, SLC24A3,
RAD51B, ANXA13, CCDC70, FOXI1, ASCL2, ATP1B4, HIGD1B, RBM41, ASTN1, ZNF442, RAPGEFL1, PAPOLB, TACR2, OR2F2, EFNB3, TPD52L2, PHC3, TRMT9B, ADGRF1, AIRE, IL9, PKNOX2, CRYZL1, DDX4, SERPINF2,
USP53, PLA2G2E, NFATC4, SOX2, TRAIP, KCND1, GPX5, GABRA6, AMHR2, TBX6, LIM2, VIL1, ZNF407, GPR22, GPR162, TBR1, AMBP, MFAP3L, IFNA10, PDE8B, HOXA3, PHYHIP, LDHAL6B, KCNJ5, PLG,
IRGC, SLC16A10, GATA4, FNDC8, DRD4, TBL1Y, OR1D4, FTCD, IFNA6, UBQLN3, ST8SIA5, GNAO1, CCDC177, CTRL, ITGB1BP2, HRH4, LHCGR, RHCE, PCDHGA9, GHRHR, MPPED2, TNFRSF11A, KRT35, KRT36, FGFR3

Decreased expression (56):
- KRT14 (keratin 14)
- VAT1 (vesicle amine transport 1)
- PUF60 (poly(U) binding splicing factor 60)
- TSPAN4 (tetraspanin 4)
- HACD3 (3-hydroxyacyl-CoA dehydratase 3)
- HSPA8 (heat shock protein family A (Hsp70) member 8)
- BASP1 (brain abundant membrane attached signal protein 1)
- CD81 (CD81 molecule)
- CDK4 (cyclin dependent kinase 4)
- MAP4K4 (mitogen-activated protein kinase kinase kinase kinase 4)
- TKT (transketolase)
- RRAGA (Ras related GTP binding A)
- FABP5 (fatty acid binding protein 5)
- PFN1 (profilin 1)
- NECAB3 (N-terminal EF-hand calcium binding protein 3)
- TAC4 (tachykinin precursor 4)
- ATP1A4 (ATPase Na+/K+ transporting subunit alpha 4)
- NRN1 (neuritin 1)
- AKT1 (AKT serine/threonine kinase 1)
- ESYT1 (extended synaptotagmin 1)
- CASC3 (CASC3 exon junction complex subunit)
- TCFL5 (transcription factor like 5)
- TATDN2 (TatD DNase domain containing 2)
- CH25H (cholesterol 25-hydroxylase)
- AARS1 (alanyl-tRNA synthetase 1)
- XPO6 (exportin 6)
- NRIP1 (nuclear receptor interacting protein 1)
- RNF220 (ring finger protein 220)
- ERBB2 (erb-b2 receptor tyrosine kinase 2)
- AKR1B1 (aldo-keto reductase family 1 member B)
- SREBF1 (sterol regulatory element binding transcription factor 1)
- KDM1A (lysine demethylase 1A)
- EZH2 (enhancer of zeste 2 polycomb repressive complex 2 subunit)
- TBC1D16 (TBC1 domain family member 16)
- KLHL21 (kelch like family member 21)
- NPLOC4 (NPL4 homolog, ubiquitin recognition factor)
- IFITM2 (interferon induced transmembrane protein 2)
- MAGED1 (MAGE family member D1)
- IST1 (IST1 factor associated with ESCRT-III)
- DNTTIP2 (deoxynucleotidyltransferase terminal interacting protein 2)
- SETD5 (SET domain containing 5)
- RSU1 (Ras suppressor protein 1)
- TSPAN8 (tetraspanin 8)
- TARS1 (threonyl-tRNA synthetase 1)
- MRPL12 (mitochondrial ribosomal protein L12)
- TOMM34 (translocase of outer mitochondrial membrane 34)
- MAP3K4 (mitogen-activated protein kinase kinase kinase 4)
- DNAJA1 (DnaJ heat shock protein family (Hsp40) member A1)
- ANXA3 (annexin A3)
- SCAMP2 (secretory carrier membrane protein 2)
- SNX24 (sorting nexin 24)
- PACS2 (phosphofurin acidic cluster sorting protein 2)
- SCYL3 (SCY1 like pseudokinase 3)
- VAPA (VAMP associated protein A)
- MACIR (macrophage immunometabolism regulator)
- FSTL1 (follistatin like 1)
